# proxyphylline-3115

Organism: Homo sapiens
Source: Harmonizome dataset CMAP Signatures of Differentially Expressed Genes for Small Molecules
Set type: small molecule perturbation
Association: gene-small molecule associations by differential expression of gene following small molecule perturbation
Measurement: gene expression by microarray

Increased expression (98):
ABLIM3, ADAM28, ADAMTS12, AMPH, AP5S1, APOC4, ATP1B2, BTN2A2, BTNL3, C11orf16, CATSPERZ, CCL13, CCL7, CD22, CD47, CD6, CDA, CDON, CENPT, CHM, COL10A1, CPA2, CPE, CREB5, CYB5A,
CYLD, CYP27A1, CYP4F12, DPYSL3, ELK1, ELK4, ENG, FGD1, FOSL2, FUBP1, GPATCH4, GPR132, GPR22, GUCY1A1, HDLBP, HECW1, IFT70A, IL2RA, ITPR3, KHDRBS3, KIAA1654, LGR5, LIG3, LSM4, MADCAM1,
MAP3K19, MAU2, MLLT3, MOB3B, MOGAT2, MXD4, NFKBIB, NPFFR1, NR6A1, NRP1, OCLN, OR3A3, PALLD, PAPPA, PAX2, PGAP3, PGP, PIGQ, POU5F1P3, RASGRF1, RASGRP2, RIF1, RPS6KA6, SCAND2P, SIDT2,
SLC17A7, SLC2A11, SLC6A2, SNAI1, SPARCL1, STARD13, TFAP2A, THAP3, THRB, TIAL1, TMBIM1, TMOD1, TPMT, TRBC1, TRD, TUBA3C, UBOX5, UGT2B15, WFDC2, WNT10B, ZMIZ2, ZNF407, ZNF696

Decreased expression (100):
- ABCC2 (ATP binding cassette subfamily C member 2)
- ACTR3B (actin related protein 3B)
- APH1B (aph-1B gamma-secretase subunit)
- ARG1 (arginase 1)
- ASPSCR1 (ASPSCR1 tether for SLC2A4, UBX domain containing)
- ATG10 (autophagy related 10)
- AXIN1 (axin 1)
- BAK1 (BCL2 antagonist/killer 1)
- BEND5 (BEN domain containing 5)
- BRAF (B-Raf proto-oncogene, serine/threonine kinase)
- C5AR1 (complement C5a receptor 1)
- CBX7 (chromobox 7)
- CCDC25 (coiled-coil domain containing 25)
- CDR2L (cerebellar degeneration related protein 2 like)
- CIAO3 (cytosolic iron-sulfur assembly component 3)
- CLCN5 (Cl-/H+ antiporter 5)
- CROT (carnitine O-octanoyltransferase)
- CTNNBIP1 (catenin beta interacting protein 1)
- DNAAF11 (dynein axonemal assembly factor 11)
- DRC9 (dynein regulatory complex subunit 9)
- DUSP8 (dual specificity phosphatase 8)
- ENTPD7 (ectonucleoside triphosphate diphosphohydrolase 7)
- ERO1B (endoplasmic reticulum oxidoreductase 1 beta)
- FAAP100 (FA core complex associated protein 100)
- FBXL15 (F-box and leucine rich repeat protein 15)
- FGF9 (fibroblast growth factor 9)
- FGGY (FGGY carbohydrate kinase domain containing)
- FHOD1 (formin homology 2 domain containing 1)
- FOXO4 (forkhead box O4)
- GAA (alpha glucosidase)
- GABRB2 (gamma-aminobutyric acid type A receptor subunit beta2)
- GBF1 (golgi brefeldin A resistant guanine nucleotide exchange factor 1)
- GIT1 (GIT ArfGAP 1)
- GLCE (glucuronic acid epimerase)
- GLRA1 (glycine receptor alpha 1)
- GPATCH2L (G-patch domain containing 2 like)
- H4C4 (H4 clustered histone 4)
- IFI6 (interferon alpha inducible protein 6)
- JAM2 (junctional adhesion molecule 2)
- JMJD4 (jumonji domain containing 4)
- LINC00597 (long independently transcribed non-coding RNA 597)
- LOC729164
- LTBP3 (latent transforming growth factor beta binding protein 3)
- LTC4S (leukotriene C4 synthase)
- MCPH1 (microcephalin 1)
- MMP9 (matrix metallopeptidase 9)
- MRPL44 (mitochondrial ribosomal protein L44)
- MRPS18C (mitochondrial ribosomal protein S18C)
- MSRA (methionine sulfoxide reductase A)
- MTG1 (mitochondrial ribosome associated GTPase 1)
- MTMR12 (myotubularin related protein 12)
- MVP (major vault protein)
- NMB (neuromedin B)
- NOD1 (nucleotide binding oligomerization domain containing 1)
- NXPH4 (neurexophilin 4)
- OR1D2 (olfactory receptor family 1 subfamily D member 2)
- PAQR4 (progestin and adipoQ receptor family member 4)
- PDGFD (platelet derived growth factor D)
- PDLIM2 (PDZ and LIM domain 2)
- PEMT (phosphatidylethanolamine N-methyltransferase)
- PERP (p53 apoptosis effector related to PMP22)
- PFKFB4 (6-phosphofructo-2-kinase/fructose-2,6-biphosphatase 4)
- PKIG (cAMP-dependent protein kinase inhibitor gamma)
- PLCD1 (phospholipase C delta 1)
- PLCL1 (phospholipase C like 1 (inactive))
- POLR3F (RNA polymerase III subunit F)
- POM121L2 (POM121 transmembrane nucleoporin like 2)
- PRDM1 (PR/SET domain 1)
- RAB3D (RAB3D, member RAS oncogene family)
- RFPL1S (RFPL1 antisense RNA 1)
- RPS6KA4 (ribosomal protein S6 kinase A4)
- SGPP1 (sphingosine-1-phosphate phosphatase 1)
- SLC25A10 (solute carrier family 25 member 10)
- SLC35F6 (solute carrier family 35 member F6)
- SLC9A1 (solute carrier family 9 member A1)
- SLFN12 (schlafen family member 12)
- SMPD2 (sphingomyelin phosphodiesterase 2)
- SMR3A (submaxillary gland androgen regulated protein 3A)
- SMUG1 (single-strand-selective monofunctional uracil-DNA glycosylase 1)
- SP1 (Sp1 transcription factor)
- STX11 (syntaxin 11)
- TBC1D19 (TBC1 domain family member 19)
- TEP1 (telomerase associated protein 1)
- TERT (telomerase reverse transcriptase)
- THOP1 (thimet oligopeptidase 1)
- TMEM53 (transmembrane protein 53)
- TRAF1 (TNF receptor associated factor 1)
- UNC13B (unc-13 homolog B)
- VSIG10 (V-set and immunoglobulin domain containing 10)
- ZKSCAN8 (zinc finger with KRAB and SCAN domains 8)
- ZNF155 (zinc finger protein 155)
- ZNF215 (zinc finger protein 215)
- ZNF234 (zinc finger protein 234)
- ZNF273 (zinc finger protein 273)
- ZNF280B (zinc finger protein 280B)
- ZNF286A (zinc finger protein 286A)
- ZNF408 (zinc finger protein 408)
- ZNF528 (zinc finger protein 528)
- ZNF574 (zinc finger protein 574)
- ZNF778 (zinc finger protein 778)
